Cell-essential genes in TE-5
Homo sapiens, BioGRID ORCS

Genes with a Scaled Bayesian Factor (BF) greater than 0 were identified as fitness genes (hits) for this cell line in this CRISPR screen. The modified BAGEL analysis computed gene-level BFs by the sgRNAs by averaging them instead of summing them. A 5% FDR threshold was used.

Cells: TE-5 (Esophageal Squamous Cell Carcinoma Cell Line)
Setup: Timecourse, 14 Days
Phenotype: cell proliferation
Library: Human CRISPR Library v.1.1 (CRISPRn, knockout, Cas9)
Format: Pool, negative selection
Genes scored: 17995
Analysis: BAGEL
Hit criterion: Score.1 (Bayes Factor) > 0.0
Study: Behan FM (2019), PMID 30971826

Hits (1363):
YBX1, POLR1F, THOC2, SUPT16H, SOD1, SNRPE, SNRPD3, SNRPB, SCD, RPS7, RPS4X, RPS3, RPS28, RPS23, RPS20, RPS19, RPS16, RPS15A, RPS14, RPS12, RPS11, RPL6, RPL31, RPL30, RPL3,
RPL24, RPL23, RPL21, RPL17, RPL15, RPL13, RPL11, RPA1, RHEB, RGPD6, PSMB6, PSMB3, PSMA2, PRPF38A, PPWD1, POLR3B, POLR2B, POLR2A, POLD1, PLGLB2, PHF5A, PHB2, PHB1, NPIPA5, SNU13,
NAA38, MAK16, MAD2L1, LSM5, LSM3, LSM2, KIF18A, KIF11, H2BC7, FAU, FAM86B1, ERH, DTL, DNM2, DHDDS, CDC27, BCL2L2-PABPN1, AURKB, ATP6V0C, ALG1L1P, ABCE1, HMGCS1, RPL37A, SMU1, UXT,
SF3A3, SNRPA1, SBDS, RPL5, BANF1, SNRPD1, RPL18A, CDK7, DTYMK, UBL5, HNRNPL, RPA3, PRPF19, HNRNPK, UBE2I, SUPT5H, DARS1, PKMYT1, RPL27A, EIF1AX, RAN, XRCC6, CCT8, CPSF3, RPAP1,
PRPF31, ISCU, SAE1, RTF2, DAD1, PLK1, RPL8, SF3B6, PRELID3B, ATP6V1A, SNRPF, HAUS3, SF3B3, CDC16, INTS11, CCT6A, SPC24, UBA52, TRAPPC3, SRP19, NAA50, COPB1, RPL19, SARS1, NSF,
RAD51, GTPBP4, PFDN6, DUT, WEE1, BCAS2, POLR1B, PSMA1, IARS1, SACM1L, XAB2, NARS1, MED11, RFC5, PCNA, LARS1, SRSF1, POLR2G, RRM1, ARL2, SLC25A40, GNL3, PDPK1, NUTF2, PUF60,
SEC61A1, KIN, KIF23, RPS15, GGPS1, ATP6V1B2, EIF3D, PAFAH1B1, ATP6V1C1, NOP56, NEDD8, COPS5, RRN3, MARS1, MAGOH, CTDP1, WDR82, SSU72, WDR33, SF3B5, RPL10A, SRSF2, RPL36, H2BC3, MAT2A,
RBMX, QARS1, ATP6V0D1, NCBP2, SF1, CENPM, CDK1, YRDC, SKIC8, PSMA3, LTO1, NUP160, RCC1, TONSL, TOP2A, NRF1, CCNK, EIF4A3, MCM5, CCT3, ACTR10, INTS4, CARS1, PSMD11, SCAP,
SART3, VMP1, NOP16, CDK9, PSMC5, YARS1, EEF2, POLR2F, PPIL2, ATP6V1E1, TRMT112, PTPN23, LSM4, AQR, CENPN, IGBP1, GTF2E1, PSMA7, GMPS, SNRNP35, POLR3F, RPS21, EIF3A, SKP1, SPC25,
WDR75, POLR2D, CENPK, RRM2, MED20, RPL32, RIOK1, CKAP5, TCP1, SAP30BP, TNPO3, RBM14, RPL12, LONP1, FARSB, BIRC5, GSPT1, MED31, TXNL4A, LSM7, TSR2, EIF3F, SCFD1, EEF1A1, NIP7,
CDC23, SPOUT1, TOMM22, RPS8, POLR2H, NAPA, KAT8, EXOSC9, PAM16, GTF2B, PCBP1, CSE1L, H2AC14, SRSF7, YJU2, NELFCD, NIFK, RSL1D1, DDOST, LCE1E, CCNA2, ZNG1C, RPS5, RBX1, ATP1A1,
SF3B4, EIF2B3, VCP, RABGGTB, SRSF3, TUT1, GMPPB, MED4, RACK1, RUVBL2, EXOSC6, DDX56, COPA, HAUS1, H2BC9, GPN2, CLP1, PTPN11, PSMC3, DKC1, MFAP1, TUBG1, PRPF4, SF3A1, RANGAP1,
URI1, TUBGCP4, PGGT1B, DYNC1I2, PMPCB, UBTF, VPS28, SNRNP25, PFDN2, EIF2B4, CHEK1, PSMB2, PSMD14, CLTC, RPL34, CINP, MTOR, LAS1L, NAPG, ARIH1, PAK1IP1, DDX49, ORC6, ANAPC10, CCT2,
ELOB, VARS1, SDAD1, GINS2, PHAX, DDX54, CENPA, POLR3A, DBR1, PCID2, FIP1L1, SNRPD2, TSG101, NOL12, DDX59, CHAF1B, WDR43, UPF2, TUBGCP6, PRPF8, PCBP2, TTC27, DHX9, TRNT1, VPS25,
RPL14, POP4, WDR77, CRCP, POLR2E, HAUS4, UBE2C, CHCHD4, CPSF2, PSMB5, SNF8, ZNHIT2, GFPT1, ALYREF, PSMB1, PRPF40A, POLR2K, ACTR2, COPZ1, CHMP2A, RAMAC, RAD17, ANAPC1, MCM6, TARS1,
INTS9, U2AF1, RPSA, MCM2, TPR, SUPV3L1, TICRR, POLR3K, RPS18, MED6, CDC5L, TMED10, FBXO5, MYC, AFG2A, EIF2S1, AARS1, POLR2L, PMF1, PPP1R7, CTR9, PRMT1, DYNLRB1, BUB3, RCL1,
EFTUD2, MED17, UQCRQ, PSMB4, RPA2, ANKLE2, POLR2C, PSMC6, ABCB7, PWP2, HYPK, H2BC4, THOC7, USP39, CMPK1, PSMC4, CLNS1A, RPS27A, HAUS7, GTF2F2, WDR3, ATP6V1F, DONSON, RPL4, RRP9,
HCFC1, IMP3, RPS9, RIOK2, AP2S1, ESPL1, PREB, SF3A2, GTF2A2, NUF2, BRF2, ACTL6A, DDX10, TRAPPC1, DDX47, RPL18, GGTLC2, CDK11A, RUVBL1, RRP1, ADAR, TOP1, SLC4A7, CRKL, RPL26,
SNRNP70, RPS24, FBL, GRB2, ERCC3, SDE2, EIF6, EMC7, ALG2, SYMPK, SYF2, CDC42, VRK1, PAF1, NDUFC2-KCTD14, ECD, LYRM4, CHAF1A, RPL7L1, SRP54, PDRG1, NSA2, DHX16, MED28, PNPT1,
UBA1, NOL10, SNAPC2, RNMT, RARS1, RPLP2, NUDT21, U2AF2, NUS1, BUD23, CENPW, RMP64, MTREX, H2AC17, KNL1, GINS4, IPO13, CCNH, EIF2B2, ABCF1, SNAPC1, UTP4, MCM3AP, UTP11, HJURP,
PRC1, PPA1, NOL8, RABGGTA, AP2M1, PHGR1, SEC13, PSMA6, SUPT6H, PSMD6, FARSA, TTC1, RACGAP1, TUBGCP3, RBM22, TSLIG1, TUBB, CDC20, EPRS1, CIAO3, WDR36, PRPF38B, RRP12, NUP43, ATP6V1D,
NCAPG, DHPS, NVL, RPS13, NCBP1, SSX4, RSL24D1, RPL7A, NCAPD2, CDC37, TIMM13, PSMA4, ZBTB35, ILF2, SMG6, DDX18, SEC61G, TUBGCP5, EIF5A, FNTA, LUC7L3, MYH9, BUD31, RNF20, METTL16,
UTP20, KPNB1, AFG3L2, NPLOC4, PPP1R11, PCYT1A, COX19, RPP30, NSL1, PMF1-BGLAP, RBBP5, NUP93, MPHOSPH10, NKAP, UTP25, SNRPG, CCT7, PRMT5, WDR18, DDB1, GARS1, SLC35B1, GTF2H3, COPE, CHMP7,
PISD, WARS1, WDR70, NUP98, FKBP1A, INTS2, TUBA1C, RPS6, TARDBP, MTBP, NOL9, NUBP1, SNAPC4, TP53RK, TBCA, CDC123, MCM7, PSMB7, NUP155, CSNK2B, ACTB, CLSPN, PIK3CA, XRCC5, DDX20,
ATP6V1G1, MFN2, FCF1, KCMF1, RGS13, HAUS8, GRPEL1, TCOF1, STX18, SUCLA2, ORC1, TMA7, PAICS, TPX2, ZRSR2, SPCS3, CDT1, VIRMA, AK6, TXN, RPLP1, ACLY, FIS1, NCAPH, NEDD1,
CHMP6, TIMM44, UBE2L3, RBBP4, PSMD12, DHX15, SMC4, SENP6, EXOSC7, POLR3C, SRBD1, HEATR1, RPP14, PDCD7, YKT6, GPN1, DDX21, PPP1CB, PGD, SNRNP200, IQCB1, TOMM40, EIF3B, MDN1, TRIM49D1,
IMMT, RPL35, UBA2, HIKESHI, EIF3I, ATP6V1H, PSMD3, POLR2I, ATP5F1D, PSMA5, SS18L2, EEF1B2, BCLAF1, ALG11, MAX, UPF1, COX17, YAE1, GPKOW, DDX51, ZCCHC9, ICE2, PPIL4, XRN2, PSMD13,
RPP40, ERCC2, RPL13A, HSPA8, SNRNP27, USP5, RPL7, UBE2M, TRPM7, RPP38, NARS2, KARS1, EFL1, RPAP3, COPB2, NAT10, POP5, DNTTIP2, POLE2, CWC22, BOP1, TIPIN, SMC3, RFC1, HNRNPA1,
BRIX1, RBM25, TFRC, RPS29, TRAPPC11, SLU7, DNAAF10, UGT1A5, MED14, NDC80, ELAC2, UBB, LTV1, SRP9, DNAJB6, NLE1, NOC2L, CDC45, MT1E, FTSJ3, RRP15, SF3B1, ISG20L2, CFAP298, MZT1,
NUP85, RPL23A, CTCF, DPAGT1, RAD21, ATP5F1C, CDC73, PRELID1, NOP9, DEFB129, WDR12, ESF1, TAF1B, SSX2, PYROXD1, UBAP1, SKA1, GOLGA6A, SRP68, HSPA13, SLC25A3, SAP18, DCTN3, KANSL2, ANAPC4,
SNUPN, SFPQ, GOSR2, CDC6, CCT5, POLR1C, MRPS10, TFIP11, CENPC, NUP205, NHP2, EIF2S2, ERLN, EXOSC3, LLPH, GYPE, UBE2H, DYNC1H1, PDCD11, RAC1, THOC1, VDAC1, RFC2, BUB1, RFC4,
GTF2H4, DENR, ARPP19, CPSF1, PRAMEF13, POLR3H, BRD4, RAE1, NMD3, KCTD9, RPL22, TOMM20, POLR1H, DHFR, CENPE, RFT1, DDX3X, OIP5, UQCRFS1, RPL27, ELOC, RINT1, U2SURP, TRMT11, TMA16,
LIN52, HSPE1, PPP1R12A, TTK, SBNO1, SEH1L, RNF113A, KRR1, UBE2V1, MED7, DHFR2, KRTAP4-11, GNL3L, SSB, PRKRIP1, MAD2L2, OPA1, CCDC59, MRPL34, ARCN1, BRF1, KPNA4, MAD2L1BP, BCL2L1, TANGO6,
NXF2, PWP1, EXOSC2, CSTF3, RBM28, HSPA5, RRS1, LSM6, BARD1, PPP2CA, TIMELESS, GTF2F1, RPL37, EXOSC4, PSMC1, EIF2B5, FDPS, SNW1, YWHAE, GTF2H1, NDUFB3, KRTAP5-6, LIN9, BNIP3, RPLP0,
PSMC2, CHML, LCE2A, ZBTB11, H3C14, EIF2S3, THOC5, MAGEA2, HMGN2, PPP1R8, MRPS14, PLA2G10, MED29, COX7B, PELP1, GMNN, ATP5F1A, VPS37A, NAA10, NOL6, DCTN5, CHMP5, POLD3, DHX36, POLD2,
SPDL1, CDC7, RBM39, NOL7, GPS1, MBTPS1, COPS2, ADSL, RPL38, GGTLC1, RNPS1, TPT1, UFC1, 9142, ZNG1A, EAF1, IMP4, HAUS6, CCNYL1, TOP3A, DAP3, ALG1, SRP72, RAB6A, NOP2,
SUPT4H1, CPSF6, PSMG4, EIF1, AMD1, ZBTB17, KIAA1143, HINFP, PTDSS1, ZNF207, NUDC, SLBP, PRKRA, DHX8, GNL2, AAMP, AHCTF1, NCKAP5L, POTEI, LSM11, WDHD1, FAM32A, PSMD1, FDX2, COPS8,
KRTAP5-11, ELL, KIF20A, MED30, HNRNPC, POM121C, RBBP8, HSCB, TXNL4B, MRPL54, SAMM50, NELFB, MIX23, WDR5, DDX46, LGALS9C, GUK1, RPL35A, ACTG1, IMPDH2, DBF4, AHCY, FLVCR2, HDAC3, USP37,
DNM1L, LCE1A, POLA2, MMS22L, SGO1, ATP5MG, PES1, UTP6, SRFBP1, ATP5MJ, INTS8, GRWD1, H2BC11, ABT1, KRTAP5-10, BUB1B, COX20, RICTOR, ZNF407, COQ4, BET1, LTF, OXR1, MRPL36, ATR,
SPANXN3, DDX5, HMGN1, KRTAP9-4, DGCR8, RAB1B, SMC1A, NUP214, ANAPC11, NFYC, AP3S1, INTS3, SLC9B1, CHERP, PPP2R1A, DNAJC17, SDHD, COG3, UTP14A, MPHOSPH8, ZC3H8, SIN3A, SMS, CACTIN, RAD1,
CIAPIN1, WDR7, CTNNBL1, HEPN1, ILF3, SLC2A1, USE1, NOP58, AFP, SRSF11, CSTA, ISCA2, HNRNPM, SMG5, SHLD1, ZNF593, KLF16, TPRKB, MRPL18, RPL36A, PEX11B, FSAF1, RNGTT, MRPS18C, DUXA,
POMP, EIF5, OLA1, RPAP2, PARL, MTIF2, RAD51C, INO80, TIMM17A, TRAPPC8, GEMIN5, SPANXN2, ZNF830, NUCKS1, POP1, ALG13, SMC6, H2AJ, DPH3, KERA, GINM1, MRPL57, ATP6V0B, DYDC1, TBCD,
ANAPC5, SMARCB1, SASS6, EIF3CL, H3-4, NSMCE4A, NOP14, IFITM3, TAF6, TSR1, YJU2B, TCP10L2, DNAJA3, RPP21, MCPH1, COPG1, NUP54, SSX5, HARS1, DNAJC8, WDR46, NCKAP1, ST3GAL6, COPS4, NELFA,
TTI2, VMA22, NSMCE2, MAP1LC3B, PPP1CA, NUP133, METTL14, CCDC12, IDI1, ANAPC2, EIF3M, STAMBP, PRPF39, DCTN4, HAUS5, GEMIN6, TOPBP1, CENPI, RHOQ, RBMX2, VDAC2, USP7, SEC63, RCN2, EIF4E,
POLR1A, TMEM184C, BYSL, BOLA3, IFNA5, CEP295, RRP7A, DSN1, ARF4, URM1, PLK4, TCEAL9, MLST8, COPS3, PRKACA, CCNB1, RFK, UBE2D3, LSG1, OSGEP, FAM133B, MMGT1, ENY2, TMX2, NGDN,
GTF2H2, DMAP1, MED21, H2BC6, LSM10, SOX2, BMS1, ALG8, TBCB, RBM44, FCGR1BP, PPP3CB, SURF6, MRPS5, RCOR1, UBA3, NAE1, 729574, HSBP1, GOT2, SPINK14, RIC1, QRSL1, NOP10, SF3B2,
YTHDC1, SPANXA2, RFC3, HIRA, MED18, EOLA2, ZNF689, ATP6AP2, POP7, NPAT, EEF1G, FANCI, ZNF574, LETM1, TAF1A, TRAPPC5, MCM10, ME1, ARMC1, BNIP1, SNRNP40, CTAGE9, DCTN2, BCCIP, POLA1,
EIF3C, MTPAP, IFNA4, MBTPS2, DAP, TEX10, RAB28, FBXW11, GSDMC, CLTA, RWDD4, ACTR6, MRPL41, CCT4, KLB, TAGLN2, DEFB103A, INTS7, NDC1, ERVV-1, NDE1, RPRD1B, SDHC, TTC19, TAF1D,
SLC38A6, COG8, NRDE2, RAD9B, ATP6AP1, TFB2M, HTATSF1, MRPS11, PPP2R2A, VTI1B, TMEM92, SPCS2, PTEN, DRGX, GOLT1B, ELP2, SELENOK, EMC3, MRPS18A, GABPA, DYNLL1, ATL1, H2AC12, SOCS5, PSME3,
POLE, FERMT3, RAP1B, RAP1GDS1, ARGLU1, CIMIP1, SUGT1, CDK2, CSTF1, ZMAT5, PFDN1, SMNDC1, VHL, C6orf89, MRPL45, EIF5AL1, FXYD6, GTF2E2, MED22, AGBL3, OPRPN, SLFN12L, LGALS9, ATRIP, GEMIN7,
FAM9B, NOP53, GEMIN4, GBF1, UQCR11, NUMA1, SNAPC3, AKR1C2, SLC25A5, PRPF18, OXA1L, ZFP69, PRAME, SMC1B, H2BC15, RGPD2, AURKA, SNRPB2, AATF, CEBPZ, IFT88, SNIP1, IST1, RBMXL1, RMP24,
ATAD5, ATP5PD, ZNF705G, MRPL48, UBE2NL, AIFM1, MRPL11, THOC3, ELMOD1, VARS2, SNRPC, WNT6, ZNF501, CIAO1, EXOSC5, PPP1R10, MRPL21, TFAM, DPY19L1, CYP3A43, KISS1, HSD17B10, MRPS21, AFG2B, UBXN4,
SNAPC5, NSMCE3, YEATS4, ARL10, CHCHD3, TMEM126B, FAAP20, MCM3, HYAL4, RNF24, CRIPT, PCMTD2, TUBA1B, GAR1, MAP2K4, MATR3, CLTCL1, PPAT, CNTNAP3B, CIAO2A, FAM133A, PDZD9, INCENP, VGLL3, TTI1,
FAR2, PRPF3, BST1, MAP3K4, LDHA, CACNG6, CD9, NDUFB6, MPPE1, MED12, COPS6, DDRGK1, HAPSTR1, REV3L, SCAF1, SRM, TFAP4, ARMC7, H2AC16, NHLRC3, URB1, PMPCA, SKA2, ISY1, TP63,
DCP2, RPL28, CRTAM, PNO1, MED27, MRPL20, LGI1, INTS1, ARMCX6, CAB39, TMC2, HOXC4, USPL1
